# CPC001 HCC515 24H-tyrphostin ag 1478-10.0

Organism: Homo sapiens
Source: Enrichr library LINCS L1000 Chem Pert
Set type: genes differentially expressed after treatment with a drug or compound
Resource: https://clue.io/

Up-regulated or higher (122):
DNAJA2, ENPP1, CCDC30, TMEM132A, ARHGEF18, AOX1, EI24, HLA-DRA, DDB1, CD33, WNT7A, NOL3, LSM14A, COQ8A, BTBD2, H2BC4, ATP6V0E1, APOE, PMS2P1, FGFR4, CCL25, EDA, WIPF2, PTK2B, APMAP,
RASGRF1, ANXA2P1, ACOX1, CBLL1, C5, BMP3, AFF1, EIF3A, TMEM230, ALDH1L1, FRS2, COPS7B, ABHD2, IGHM, MARS1, ADCY9, PPP1R14B, PRR14, ALOX5AP, GART, NPHP4, CCHCR1, HSPA1L, ANXA2P2, ASB4,
RAD50, NR3C1, CCDC25, EYA2, H2BC8, LEPR, IFNGR1, ASPN, PARD3, HYAL4, SCCPDH, AAMDC, DUSP7, CYP2W1, GRIK1, YME1L1, NOX1, CA3, TM4SF1, ATXN2L, WSB1, BTF3P11, SYT12, GZMB, CLASP2,
TRIM13, GABBR2, GNL3L, ACTL7A, AFM, VCAM1, CCKBR, GJD2, SDHAF3, FUBP1, ELP4, INF2, CDH2, MAPKBP1, COPS8, SLC27A3, CAPN10, STK10, ING1, IGF2BP2, CDC14B, GNG5, COL4A3, OPTN, KCNJ5,
ASRGL1, GPR85, DNMT1, PAGR1, JPH3, KTN1, ENTREP3, KBTBD11, FBXO24, CRKL, DPT, NRF1, CLCNKB, BRD3OS, ACD, NPY, ACAA2, ZKSCAN4, COX7A2, TBC1D1, DEFB1, CYTH1

Down-regulated or lower (152):
RUVBL1 C7 ASGR2 FGF18 AMD1 JMJD6 CDC16 HNRNPAB HES1 GIP CYP2D6 FAM153A AP1M2 TIMM17B FAM149B1 PTGER4 CDKN2D PRKACA FKBP4 CDK1 HLA-DRA ARF1 HDAC6 ZC2HC1C CBLB
PSME2 ADGRE3 DPF2 ADAM5 GNAS CETP COL5A1 HMGCS1 TGFBR2 EIF4EBP1 CDKL5 H2BC5 COBLL1 DEPDC5 ATP8B4 AQP1 C1orf21 ARL1 CA4 CIAO3 SGF29 YJU2 ATP6V0C GRIA3 TNIP1
ANKRD36BP2 SLC37A4 XBP1 ATP6V0A1 ABCF1 CHMP1B SINHCAF ABCA4 GFI1B KDELR2 ANKRD12 BACH1 ANXA5 ALOX12 AMH ALX3 GPX7 CDK13 LAGE3 ASIC2 BCL6 RFX5 TRAM2 IL1B ARHGAP26
IKBKE CCND2 ACTB CLDN7 ALOX12B B4GALT7 AKR1C1 FAM13A AP4S1 GMIP BCLAF1 GFER HLA-DMA SACK1E ARMC8 MAPKAPK5 DNAJC1 PLEKHH3 DBN1 SH3BP5 CES3 DUSP3 CHRNA4 CD6 DSCC1
CADM4 CDC40 EGFR ANXA3 CALML4 LINC01565 DNASE1L1 CD47 GPAA1 PTPRC APP KANSL2 NENF DCAKD CARMIL1 PRPF18 FUBP1 CCNF COX5B CNPY2 NCOA3 EED BDH2 NOLC1 ALAD
HCG4B ARSB CNOT4 AKR1B1 B3GAT3 C22orf46P RXYLT1 ASNS GYG2 ASXL1 GDF2 TMEM109 STAT5B GUCY1A2 AKT1 PPIL2 AURKA GABRG2 CHI3L1 GAS2 BHLHE40 FOLH1 BABAM2 ARHGAP35 CLTC
CDH18 ADGRA2
